Organism: Homo sapiens
Source: Harmonizome dataset NIBR DRUG-seq U2OS MoA Box Gene Expression Profiles
Set type: drug perturbation
Association: gene-drug perturbation associations by differential expression of gene following drug perturbation
Measurement: gene expression by RNA-seq

Increased expression (7):
- CSNK2B (casein kinase 2 beta)
- UBC (ubiquitin C)
- NCSTN (nicastrin)
- TIMM8B (translocase of inner mitochondrial membrane 8 homolog B)
- MRPL30 (mitochondrial ribosomal protein L30)
- SLCO5A1 (solute carrier organic anion transporter family member 5A1)
- MYBPHL (myosin binding protein H like)

Decreased expression (20):
ELAVL1, RPRD2, SRSF6, ANKRD40, ZNF410, MFN2, CAMTA1, COLEC12, NPRL2, MTSS2, ARPC3, METTL2A, HEMK1, NHSL2, PIANP, PPIF, HCFC1, RRAGA, URGCP-MRPS24, COL4A1

Set: AA-98-HX85_0.1uM
Dose=0.1uM, N-(4-(pyrrolidine-1-sulfonyl)phenyl)prop-2-enamide (Novartis, 43405474)
Link: https://pubchem.ncbi.nlm.nih.gov/compound/43405474
